Set: BOK
Species: Homo sapiens
Database: Harmonizome dataset CM4AI KOLF21J CRISPRi Gene Perturbation Atlas
Description: BCL2-related ovarian killer. The protein encoded by this gene belongs to the BCL2 family, members of which form homo- or heterodimers, and act as anti- or proapoptotic regulators that are involved in a wide variety of cellular processes. Studies in rat show that this protein has restricted expression in reproductive tissues, interacts strongly with some antiapoptotic BCL2 proteins, not at all with proapoptotic BCL2 proteins, and induces apoptosis in transfected cells. Thus, this protein represents a proapoptotic member of the BCL2 family. [provided by RefSeq, Sep 2011] (NCBI Entrez Gene Database, 666)
Set type: gene perturbation
Association: gene-gene perturbation associations by differential expression of gene A following perturbation of gene B
Measurement: gene expression by RNA-seq

Increased expression (254):
F2, AXDND1, MPO, PRDM16, MYO1A, PTCHD4, LUZP4, SPACA5, CDRT15, UROC1, DMP1, ATOH7, C8orf74, COPZ2, PRPF40A, CD300LG, TBATA, DTHD1, B3GNT6, PTPRC, MMP20, ABCA4, C1orf162, C1QTNF8, LOXL4,
IFNL3, GJD4, SASH3, OPN5, TAS2R46, HEPACAM, TGM1, NEUROD2, NRGN, ST8SIA4, IL6, MIP, ANXA2R, SLAMF6, PITX3, ISLR2, DBH, CLEC2A, SPNS3, SLC6A4, ZNF850, WEE2, PRODH2, TNNI2, TM4SF1,
TMEM151A, SSTR1, RRAD, SIRPB2, TRIM15, HLX, ALB, MAP3K7CL, SLFN11, FGD2, RNF17, SLC26A9, KNG1, FAM90A26, PTX3, CATSPERH, OR10A6, RSPO3, SLC30A4, SLC22A11, HCRTR2, NDUFA2, TRPV5, PRB1, SFTPB,
FPR1, FOLR2, LILRB1, OR10A2, LRRC56, LRRC53, OR2J2, PAX9, DMRTC1B, OLIG3, SLC22A16, CEP295NL, GMFG, ERICH6B, GPR101, FBXL20, FAM135B, KLK3, ASTL, CCDC190, SPEF1, CASD1, SLC22A24, HELT, CABCOCO1,
RAG2, TRADD, C3AR1, GBP4, HUS1B, RSPH10B, CFAP65, GK3, ITGB7, ELOA2, ANKRD55, DKK1, C1orf232, SLC18A3, LINC02268, SRD5A2, EXOC1L, SIDT1, SPMIP7, ETV3L, CASQ2, GPR149, DMRT2, NFILZ, SLC38A8,
RGS8, SH2D1B, TRIM7, CLEC1B, ORM1, FBXO47, CCDC166, PLGLB2, TECRL, NPIPB8, SUN3, ASIC3, ALOX5AP, CSF3R, IL16, SLFN12L, AMER3, ACTR3C, LRRC38, BIN2, DUOXA1, RHAG, APOL3, RNF224, PATE1,
TAS1R2, PXT1, PRSS54, TCF21, TMIGD1, CH25H, ERICH6, PNLIPRP1, DQX1, KRT222, SCML4, C2orf66, MCHR2, KCNK4, NPIPB15, FMOD, TSPAN33, UGT2B4, TTR, DYTN, KAZALD1, PMP2, BATF3, CEACAM8, GPR155,
C20orf204, RNF227, ADIRF, GUCA1B, LRRC32, PRIM2, FN1, NCS1, TMEM65, WEE1, PCYOX1L, C1orf159, SPATA2, ECT2, ITGA3, HSBP1L1, PCDHA1, RETSAT, LYRM2, BARX1, RAB43, TRPC5OS, SLC38A7, SLC66A2, RAB4B,
ART4, IQCH, SELPLG, FEM1A, LPIN2, CRHR1, NAV1, LIMS2, GPATCH2, UQCC6, NFU1, ISCA1, CAMK2N1, CDCA3, AOPEP, DNAJC7, PLSCR3, GLRX, TMEM106A, IL18, CAMTA1, GLCCI1, MFSD6, CTDSPL, RUMY3,
ZNF160, SMN2, ACAA1, CAMKK1, MRPL44, FAM133B, TRIM36, KIAA0408, MMP23B, ORMDL1, CDK5RAP3, TMEM163, CHRDL1, DAW1, ACP7, SPON2, CHRND, GBA3, LANCL3, TMIGD2, ZEB2, POPDC2, PCDHB4, KITLG, AP3D1,
CAV3, DDX17, TRAK2, ASH2L

Decreased expression (104):
- LRRC42 (leucine rich repeat containing 42)
- CCDC158 (coiled-coil domain containing 158)
- FOXP2 (forkhead box P2)
- ALAS2 (5'-aminolevulinate synthase 2)
- ATP8B2 (ATPase phospholipid transporting 8B2)
- FAM3D (FAM3 metabolism regulating signaling molecule D)
- RAD51AP2 (RAD51 associated protein 2)
- CD22 (CD22 molecule)
- MAP3K19 (mitogen-activated protein kinase kinase kinase 19)
- LIPH (lipase H)
- EFCAB3 (EF-hand calcium binding domain 3)
- C6orf58 (chromosome 6 open reading frame 58)
- SSTR5 (somatostatin receptor 5)
- PARP15 (poly(ADP-ribose) polymerase family member 15)
- PTGER3 (prostaglandin E receptor 3)
- LGR5 (leucine rich repeat containing G protein-coupled receptor 5)
- SGPP2 (sphingosine-1-phosphate phosphatase 2)
- TMC2 (transmembrane channel like 2)
- SACK1A (scaffolding CK1 anchoring protein A)
- COL20A1 (collagen type XX alpha 1 chain)
- KASH5 (KASH domain containing 5)
- CIMAP1B (ciliary microtubule associated protein 1B)
- GRAP (GRB2 related adaptor protein)
- DNAAF6 (dynein axonemal assembly factor 6)
- IRF2-DT (IRF2 divergent transcript)
- FCER1G (Fc epsilon receptor Ig)
- GOLGA6L4 (golgin A6 family like 4)
- THSD8 (thrombospondin type 1 domain containing 8)
- CLDN5 (claudin 5)
- SIGLEC15 (sialic acid binding Ig like lectin 15)
- FGL2 (fibrinogen like 2)
- CHCT1 (CHD1 helical C-terminal domain containing 1)
- DNTTIP1 (deoxynucleotidyltransferase terminal interacting protein 1)
- VILL (villin like)
- CCDC73 (coiled-coil domain containing 73)
- RASGEF1C (RasGEF domain family member 1C)
- MAGEL2 (MAGE family member L2)
- MESP2 (mesoderm posterior bHLH transcription factor 2)
- NEURL1 (neuralized E3 ubiquitin protein ligase 1)
- ARHGDIA (Rho GDP dissociation inhibitor alpha)
- FOXJ1 (forkhead box J1)
- PABPC4 (poly(A) binding protein cytoplasmic 4)
- RTEL1 (regulator of telomere elongation helicase 1)
- SLC43A3 (solute carrier family 43 member 3)
- CRIP1 (cysteine rich protein 1)
- ZNF532 (zinc finger protein 532)
- MRPL12 (mitochondrial ribosomal protein L12)
- NAGPA (N-acetylglucosamine-1-phosphodiester alpha-N-acetylglucosaminidase)
- PYCARD (PYD and CARD domain containing)
- KCTD12 (potassium channel tetramerization domain containing 12)
- ZNF134 (zinc finger protein 134)
- PSMB5 (proteasome 20S subunit beta 5)
- BRPF1 (bromodomain and PHD finger containing 1)
- NR1D1 (nuclear receptor subfamily 1 group D member 1)
- NLRC5 (NLR family CARD domain containing 5)
- PCNP (PEST proteolytic signal containing nuclear protein)
- TMOD1 (tropomodulin 1)
- SPC25 (SPC25 component of NDC80 kinetochore complex)
- KBTBD7 (kelch repeat and BTB domain containing 7)
- TPK1 (thiamin pyrophosphokinase 1)
- TMEM191C (transmembrane protein 191C)
- SLC49A3 (solute carrier family 49 member 3)
- LONRF2 (LON peptidase N-terminal domain and ring finger 2)
- SV2C (synaptic vesicle glycoprotein 2C)
- PLPP3 (phospholipid phosphatase 3)
- OPRM1 (opioid receptor mu 1)
- AZIN2 (antizyme inhibitor 2)
- SEC23IP (SEC23 interacting protein)
- MECOM (MDS1 and EVI1 complex locus)
- SUMO1 (small ubiquitin like modifier 1)
- HNRNPM (heterogeneous nuclear ribonucleoprotein M)
- GSTP1 (glutathione S-transferase pi 1)
- SPATS1 (spermatogenesis associated serine rich 1)
- TARS1 (threonyl-tRNA synthetase 1)
- KCNH7 (potassium voltage-gated channel subfamily H member 7)
- CXorf38 (chromosome X open reading frame 38)
- RAB20 (RAB20, member RAS oncogene family)
- TSPAN17 (tetraspanin 17)
- SLC35F2 (solute carrier family 35 member F2)
- C15orf61 (chromosome 15 open reading frame 61)
- IQCC (IQ motif containing C)
- ICE1 (interactor of little elongation complex ELL subunit 1)
- PRAM1 (PML-RARA regulated adaptor molecule 1)
- C1orf87 (chromosome 1 open reading frame 87)
- FABP12 (fatty acid binding protein 12)
- AGAP3 (ArfGAP with GTPase domain, ankyrin repeat and PH domain 3)
- GTF3C5 (general transcription factor IIIC subunit 5)
- CAMLG (calcium modulating ligand)
- SCAI (suppressor of cancer cell invasion)
- TMEM168 (transmembrane protein 168)
- FUNDC1 (FUN14 domain containing 1)
- APOBEC3D (apolipoprotein B mRNA editing enzyme catalytic subunit 3D)
- NADK (NAD kinase)
- RNF19A (ring finger protein 19A, RBR E3 ubiquitin protein ligase)
- ZC2HC1A (zinc finger C2HC-type containing 1A)
- CETN2 (centrin 2)
- ZNF528 (zinc finger protein 528)
- CCDC160 (coiled-coil domain containing 160)
- SMU1 (SMU1 DNA replication regulator and spliceosomal factor)
- CCDC107 (coiled-coil domain containing 107)
- RNF20 (ring finger protein 20)
- FBRSL1 (fibrosin like 1)
- UBTD2 (ubiquitin domain containing 2)
- CDC50A (cell division cycle 50 P4-ATPase accessory subunit A)
